# APTX (DataSet_04_072)

Organism: Homo sapiens
Source: KnockTF
Method: differential expression after knockdown or knockout of a transcription factor or cofactor; direction is not given

Most changed genes, in the source's order (500):
ERG, MMP10, ITK, GNAI1, GFPT2, EFNA5, LOC100240735, ANGPTL2, GZMB, CCL3L3, ANKRD1, ADAD2, SAG, XIRP1, PRSS22, TMCC3, ASB16, LMCD1, SLC6A17, CHRNB4, RSPO2, CCL3, OMG, ACSM2B, GNG2,
SULF2, TRAF3IP3, KIF25, TSPAN8, SMOC1, EYA4, CCDC40, SLC17A8, GSTM5, LY6G6F, CSMD2, IL24, HMGA2, ITGAL, CLIP4, EYA2, COMP, ARHGAP32, FOLR2, KLK6, STON1-GTF2A1L, ALOXE3, CASP14, OR2D2, OVOL1,
CGB7, OMP, ANTXRL, MMP1, ADCY2, FFAR2, GREB1L, SCN1A, SYN2, RIMS2, HTR3E, INMT, XAGE5, FAT3, SERPINB2, TRIM9, PSG4, EBI3, UPK1B, MYO1B, HOXD13, ACTC1, KCNK4, CCNI2, TM4SF1,
MOGAT3, NXPH1, ITGA2, CDC42EP5, FGG, GPX1, ACTN3, USH1C, ASB2, MMP9, DAO, CD48, COL10A1, ZNF827, GPR61, DPYSL5, FAM131B, NEK10, F2RL1, FSCN2, GIMAP5, GTF2A1L, TUBB8, APOB, AHSG,
BDH1, ENTREP2, NLRP3, PTPN14, APOC3, ST6GALNAC2, EPDR1, PPEF1, SLC5A4, C9, RPE65, GRM4, RFPL1, NT5E, BOLL, CHRNB2, MYT1L, RYR3, SH3RF2, TTC9B, MAP2, MYO10, XKR9, MCTP1, ACTL6B,
TRIM60, FGFR2, SERPINB8, CCL2, CAGE1, TFPI2, CALCR, FA2H, GLI3, SLC1A2, GDAP1L1, HEY2, CYP2C9, ZNF365, SLC6A3, C10orf90, LAD1, KLK7, TCERG1L, ZAR1L, LTB, ARC, SPMIP6, IGFBP3, APOC2,
H4C2, NGEF, CSRP3, BARX1, ABI3BP, PRR9, AMIGO3, MAGED4B, HCG9, KCND2, TMPRSS11B, PGC, IL11, CDH3, COL5A3, ADAMTS2, TFAP2C, ISM2, ENDOU, PDE10A, PCDH12, CD86, SIPA1L2, SNAP25, ADAM20,
GCNT3, CDH8, ROBO4, CES5A, FCRL3, ASGR2, CDYL2, KLHL30, NPAS2, FPR2, LDHAL6B, TLR10, PCSK1, RIMKLA, OR52H1, GRM7, TMPRSS11F, CRIP1, ATAD3C, SLEAR, NOX5, PCDHB16, LYPD4, SPP1, GPHA2,
TGFB2, PLAC8, TGIF2LX, CCL4L2, TREM1, PHLDA1, CEACAM1, SPDEF, ABCA10, TAC1, EFCAB5, PRKD1, HSD17B3, SOX8, LIMCH1, GLT8D2, UBL4B, CDH1, TTC39C, DNAH7, ETS1, ORM1, NCF1B, ATP2B3, SOX15,
LRRC38, CT47A1, CPA4, ZNF682, GEM, BACE2, NKD1, ENTPD8, PGM5P2, SPANXB1, ISL1, NRXN3, SEPTIN3, TRPV4, MTUS1, SH3BP4, RGS22, KLRD1, ENTREP1, ZFHX3, VASH2, GRIP2, KCNK13, PDE1C, CLDN19,
TMEM63C, ABTB2, PPP1R14D, SOAT2, SPDYE5, RXFP1, CHRNA9, RNF135, HHIPL1, ST6GALNAC3, MYADML2, FSD2, JAKMIP3, UGT2B15, TMEM26, OR2H1, CYS1, TSSK2, C10orf55, GSTA2, ECSCR, DACH1, KLK14, ST18, STMN4,
KLHL4, APOA1, GABRA2, RPL13AP20, H3C13, STC1, SULT2A1, DHRS9, MEGF11, GGNBP1, AREG, SNCAIP, EFS, RND3, FOXJ1, DMRT1, TRIM54, ANK2, SH3RF1, PM20D1, WDR72, MN1, MSRB3, SLC22A1, APOF,
KCNJ10, VGF, FADS6, ACP3, PTGR1, LGI2, FABP5P3, C1orf210, EGR2, TRIML2, GBP3, FAM170B, OR4F21, ATP6V1G3, MGLL, F10, COL3A1, MBP, KIR2DS4, CTSO, HGD, SERPINE1, DNAAF8, TAS1R1, VWA3A,
CD274, KRT13, EBF1, CCDC110, IGF2, HHAT, MAOB, SNCB, WNT8B, RAB36, WFDC2, SLC6A2, PTPRZ1, TMEM176B, LHX3, KRT23, AMOTL2, FMOD, SFTPA1, CRISP1, AMOT, ZSCAN10, FHOD3, CGA, BMPR1B,
NTRK3, PADI3, EPHA2, CNTN4, SLC39A12, ANKRD30A, PRDM8, EPHB1, SVOPL, CPA2, HIPK4, SIGLEC11, LPO, SLC22A11, TTLL6, DSEL, SLFN11, FRG2C, MUC13, FOXL1, PAK6-AS1, AMBN, ATOH7, KCNE1, SLC9A9,
BGN, CCBE1, PCBP3, FAM167B, PRSS55, NAP1L3, TMEM212, PCLO, MFAP3L, TCL1B, PYY2, HLA-DMB, GUCY2GP, GJA5, ADAMTS16, ADCY1, ADAMTS17, C16orf89, CGB1, JAG1, DPPA4, ANKRD2, VCX2, NR1H4, DRD4,
ULK2, DNAI7, DNAI1, ERN2, GPX3, RNLS, CEACAM21, SUGT1P3, LAMA4, CMTM7, FGD3, TNNI3K, PMFBP1, CCDC70, ACSBG2, FAM171B, CSGALNACT1, PTGES, HSH2D, KASH5, CTSW, C12orf75, ST8SIA5, PROM2, ZBTB8A,
TRIM72, CACNA1H, OR1F2P, FAM153CP, MAP4K1, PNOC, BCAN, DPYS, ATP2C2, ABCC6, P2RX3, TSPAN1, HOXC11, ART1, CRB1, CASQ1, CNDP1, RGS18, GAL3ST2, PTPRN2, FMNL2, ZNF362, SLC6A20, ABCA1, NLRC3,
ARSI, FAM3D, C2orf72, GCGR, DEMA1, KLHL32, ZNF415, RAB40A, GNLY, GJC3, TIPE2, ALCAM, PRG3, EBF4, CD160, MYH11, GOLGA6C, GPR173, FAM177B, POU5F1, DGKI, AP1M2, CETP, HOXA1, GRIA2,
SOX4, DOCK10, SUSD4, GALNT13, ADAM18, OR1L8, ZFP28, TOX, PGBDF, ABLIM1, HP, PDLIM3, PSD3, ABCA9, S100A3, S100A5, HAS1, LDB2, MLLT3, CUBN, FMO4, SEMA6A, CCNJL, PHOSPHO1, CLVS1
